Screen: Increased/decreased drug resistance in A-549, JQ1 1 µM (part 3 of 4)
Species: Homo sapiens
Database: BioGRID ORCS
Description: Authors screened for genes whose loss conferred resistance (positive beta score) or sensitivity (negative beta score) to JQ1
Cells: A-549 (Non-Small Cell Lung Adenocarcinoma Cell Line)
Setup: Drug Exposure, 14 Days, JQ1 1 µM
Phenotype: response to chemicals
Library: GECKO v2 (CRISPRn, knockout, Cas9)
Format: Pool, positive and negative selection
Genes scored: 14543
Analysis: MAGeCK-MLE
Hit criterion: Score.2 (FDR) < 0.05
Study: Gobbi G (2019), PMID 31406246

Hits, continued:
LNX1, TAAR1, SHMT2, TPM1, CCL16, THEM4, TBC1D9, FAM163B, SMIM18, ZNF79, MIR124-2, ACTN1, IFNG, GATB, FLI1, KHNYN, C9orf85, ELL3, SERPINB9, ARL11, KRT19, NOP53, BAG3, MIR299, MIR3662,
NUTM2G, TIMM13, TLE5, NOB1, FDXR, SLC39A11, TXN2, CHMP2A, TMEM87B, DDX10, MRC1, CFAP97D1, DYNC2H1, PDPR, TMEM240, C1QTNF9B, CNGB3, MOCS1, MIR591, RNASE11, GNGT2, ZNF559, ADAM18, MUCL1, EXT2,
SPACA1, NEBL, MIR520G, MIR6081, ADAM33, SELENOV, ACTR6, ABHD18, TMEM74, OR2A12, QRICH2, MT1E, S100A8, DCDC1, NDFIP1, RB1, RACK1, MIR4480, NTMT2, HEXB, ANKFN1, MIR3684, SPATA19, MSMB, ACAD8,
SLC8A3, ARVCF, MIR6078, ENTPD7, FAM86B2, ZNF467, FKBP5, CAMK2N1, QKI, POTED, VPS13C, TXNRD2, CHST4, MIR7-1, PNLIPRP1, RPL10A, CAMTA2, DCUN1D5, OR2G2, DHX15, ARFGAP2, MIR584, TMCC1, LIG1, HLA-V,
MIR6075, ANKRD55, MIR300, ZNF641, CALHM1, CDK16, FCER1G, ATP5MC1, SQOR, KCNH8, THSD1, EPS8, 102465432, SHPRH, AADACL3, MORC1, JAKMIP3, NOP2, KLF6, ADAMTSL4, RPUSD2, TUBB4A, RASA1, NRSN2, SAMD12,
PADI4, TAF7L, HIPK3, PRR20A, COX6A1, PATE4, NXPH1, PPP1R42, 401052, RMDN3, CRYBB3, GRXCR1, ARHGEF15, MOGAT1, PLEKHH2, ZNF302, CCDC66, OR11H6, MT2A, MYADML2, ETV3, RFX4, SLC12A7, MAD1L1, RETSAT,
EPHA5, BCAP29, MMP21, RGS2, ERICH6B, CLDND2, MIR3973, NUDT3, PTS, PEX19, ATP1A1, SELENOH, RASAL1, HDAC2, TUBB2B, ACSF3, RAE1, NEK6, ARF5, PKD1L1, GRHL1, CYP39A1, ZC3HC1, NAIF1, GREM2,
DNAJC28, NAT16, IL19, MIR3679, CYP8B1, LDHD, ADGRA3, PCBP4, H4C7, CCDC121, GTPBP4, SSBP4, RRAS, ZMAT1, CYP2C9, CYLC2, RAD17, MIR3146, JMJD7, VAT1, NOSIP, HBS1L, MIR6830, MIR425, REG1B,
GINS4, CEP41, METTL4, FUCA2, ACSM6, SNX27, GABRA3, UFL1, GFRA3, MGLL, AGPAT1, PROK1, MIR1302-7, TNRC18, IRAG2, FSD1, C10orf105, EXPH5, TMED1, YKT6, FBN2, LPAR2, MTHFD1, DLD, BCO1,
GNG3, MIR6862-2, GIPC2, SRL, DRC4, ARL15, ANKRD44, OR10X1, PABPC1L, FTO, GPALPP1, DEFB128, HMGN4, WASF1, MIR570, OR2L8, VMA21, KHDC3L, MYOG, ZNF511, EFCAB9, RILP, PAGE5, LRRC3B, PACS2,
PDE9A, MIR548AK, FA2H, GFY, ADAMTS3, MIR3176, ANO9, PRDM11, VNN1, IDNK, INTS4, MIR31, ADI1, SALL3, MED30, MKRN2OS, ZNF709, POU3F4, PKIG, ZNF418, GLUD1, ABCB6, SCRT1, KLB, OR2A7,
NR4A3, RBM14, MIR767, PCDHGA7, MINDY1, EIF4E2, DBT, CCDC144NL, ZNF629, DHRS7, OR2Y1, KATNAL1, SCN11A, MPLKIP, LRFN4, PTPRC, FNDC10, MIR6872, IL20, SORD, RPGR, MCUR1, MIR6730, MIR6068, RAB3GAP1,
GABRQ, UBTD2, ARPC3, GAGE12H, TENT5B, BEX2, MLNR, MIR744, MIR9-2, IRF3, SLCO1B3, ZNF75A, H2AB1, POPDC1, PHLDA1, MTCH1, KRTAP9-1, BEND7, MIR3163, CDH10, MAGED1, PSG11, GTF2I, ZNF816-ZNF321P, MTG2,
MIR1909, EPB42, SLC60A1, ARAP2, ZMAT3, ABL2, MCFD2, EPX, MIR651, DMRT1, ERCC6L2, ANKFY1, TMPRSS2, HIGD1C, TSPAN7, RAB1B, OPN1SW, MIR6870, HMGCS2, COBL, GPATCH2, MRGPRX3, ABHD1, GRPEL2, DOK2,
MIR3155A, GAP43, DAG1, C18orf54, SATB2, PRSS54, MIR9-1HG, IRAK3, MIX23, H3C11, CBFA2T3, AKIRIN1, IGSF9, MIR6803, SLC35B4, TSLIG1, RTF1, SH3GL2, ALG12, MIR365B, MIR4745, HAGH, PRIMA1, CDCA7, PRM1,
LRP10, ARHGAP36, SLC4A4, PLEKHM1, BANP, GRHL3, SLC15A4, NCKAP5L, CPA6, PDHB, ARF1, CCDC178, REPIN1, ASF1A, FBXO38, CBR4, RAG1, MARCHF11, CYB5D2, LYN, FZD5, CLEC19A, KRTAP6-1, MIR4646, PABPC1L2A,
SIRT1, WDR13, CMTM4, CPZ, EPHX1, DNAAF19, C2CD4D, DYM, TAC3, PSENEN, RLN2, MIR3150A, REEP3, SPIN2A, RNASE4, OVCH2, AIPL1, C2CD4A, LSR, LHFPL5, CCDC80, TUBB, ZNF442, THSD7A, PC,
NCR3LG1, PHACTR4, MSH5, NSD2, TAF13, HRH1, PARN, PCDHB14, CACNA1G, CERS6, DCAF4, ZC3HAV1L, MIR4734, SLC9A2, FLVCR2, MIR4465, SH3RF3, HTR2A, PACSIN1, LINS1, REG1A, MECOM, HPS4, ALDOC, RAB11FIP4,
BMPER, FOXF1, HIBADH, ABI3BP, SSTR2, ISLR2, SCAF1, FAM156A, CDHR1, DLG3, BICC1, OTUD3, C3AR1, LRRC26, WWP2, CCT4, PTPN6, ZC3H12B, GAPDHS, ZBTB41, CNTN4, OR1L8, MIR3192, HUWE1, DBI,
MIR766, TCF21, MAEL, BBOF1, CD300LD, HAUS4, MIR221, STXBP6, CLNK, DCLK2, SMIM10L1, DIS3L2, PLA1A, WFDC10B, SLC12A8, MXRA5, MIR7853, HMGA1, MIR5693, ICAM5, DDR2, TREM1, MPV17, GTF2IRD2B, CENPS-CORT,
MIR6086, IGHMBP2, SPRR2G, PARG, NDUFC2-KCTD14, CAMK2D, PGP, KDM1B, GIMAP1-GIMAP5, SLC13A5, TNFRSF12A, AMELX, OR6N2, SRP19, EBLN2, LARS2, SPTLC2, CHN1, MMP3, OR5AC2, USP29, ABHD3, CSDE1, LENG9, PHYHIP,
MIR320C1, CAPN6, MYLIP, SPOUT1, TLN2, MYB, TBC1D23, TNFRSF11B, C3orf38, MIR153-2, TMEM14EP, MEIS1, STON1, SLCO1B1, OR10K1, GHR, RGS5, ZNF134, SNCAIP, MIR4436A, MIR4723, SBF1, FAM111B, ZFYVE1, SLC35E2B,
LAMTOR5, ACVR1C, KNG1, ABCD4, FOXN1, DZIP1, OR8G5, CYP11A1, CABS1, RBMY1D, RAP2C, CDC25B, TAFA4, STARD13, C8orf74, PGRMC1, NANOGNB, HPSE2, PDIA2, C9, TACC3, RYBP, SF3A1, STMN1, TEK,
TECR, OR4F29, ZMYM4, SLC6A7, ATP6V1B1, GRIK4, TEX15, ZNF138, UTY, ABCD3, NKX3-2, CASP7, MAP7, RNF215, TMEM177, ZNG1C, IFNK, STPG4, KCNK1, MFSD12, FOSL2, OR5K1, PRAG1, GAL3ST2, UFM1,
SNAPC4, MED13L, DAZAP2, AVIL, HMX1, ACTL10, NKAIN4, PSMG4, SEMA3C, MIR1292, UBE2R2, ADGRD1, MIR4304, MIR6831, MIR627, ANGPTL2, WFDC11, OR2T33, FCRLA, MIR3934, KLHDC2, AASDHPPT, POLR3G, MIR526A2, TXNL4B,
C9orf152, IFIT1, DHRS3, TOR1A, TTC17, KRABD4, GPRC6A, CD226, KLRC1, H2BC9, CYP4X1, LPCAT4, DIPK2B, CCL21, ENPP7, BIK, RNF187, DNPH1, SCGB2A1, SLC25A40, GSTT2, CFD, MIR765, NCR2, CD47,
SOS1, RABEPK, KRTAP4-12, OR11H12, SLC16A2, MIR3117, GLYATL3, ZNF143, CASR, C6orf141, STMN4, PALB2, MPHOSPH10P1, MIR7703, HRK, IL5, SLC4A1AP, EIF3K, BCORL1, OR5K3, ZC3H11A, CCDC186, ADSS2, PSG6, ASXL2,
VRTN, HPDL, SPDYE4, POLR1H, AK9, MIR548F5, MIR8067, N4BP1, MIR3116-1, KCNJ2, LONRF2, INTS14, CARM1, MIR4665, PGBD2, WNK1, ANKRA2, CCDC89, IL40, SLC15A2, SSTR5, C16orf95, OR52N2, MSL2, UACA,
MAPK8IP3, MIR1282, RSPH6A, PAPSS2, ATPSCKMT, NAXE, EIPR1, GPSM1, TEX22, MIR5089, NOXO1, PRSS56, KLK10, MS4A12, HTR1F, PTCRA, IQSEC3, KMT2D, INPP4B, KAT14, MIR6513, MIR3118-4, RPS10, COA6, BMP8A,
FBXO31, MIEN1, GFRA4, MIR548F3, ARHGEF2, NDUFA3, MIR7111, TBX10, MARF1, PLEC, HPCAL4, NANOS1, SPIN3, FRMD1, TM2D3, NRG1, CTIF, IQSEC2, CADPS2, RPS20, ANKRD66, SPPL2A, DVL1, MAP1S, MIR548AQ,
EFTUD2, RWDD3, HSPA4, SMU1, GPR61, FAM161A, SERPINB3, DISP3, GLG1, INPP5A, SMPDL3B, TAS2R50, TNPO3, CDH2, ZNF98, MIR4296, FCRL4, UPK1A, ANKRD24, ZNF606, CDYL, SIGLEC5, INKA1, NAPRT, ARHGAP21,
ALDH8A1, INPP1, ZNF740, SPATA13, RABGAP1, H2AC4, GKN2, LYZL2, SLC20A2, RAB15, OR8A1, TRIM15, PCSK5, GIT1, SLC9A9, PECAM1, RNF34, MDM2, ARPC4-TTLL3, CCDC71, PRKAB1, OR7G3, AOC1, FOXD1, HARBI1,
DHX34, MNDA, ROBO4, BAX, AIFM2, TSSK1B, SLC12A5, WDSUB1, RABL2B, RMI2, INHBB, TICRR, RTL8C, TOE1, MIR29B1, CD34, RNF148, GTF2A1L, NAMPT, MYRF, HRCT1, GADD45G, MFNG, MIR1-2, ZNF75D,
STC1, SSTR3, NTSR2, SUPT4H1, MIR4261, ROGDI, ZNF99, FOXRED2, LSM6, ADIPOR1, WDR41, SPEM1, LINC02874, KRT2, TRIM61, ZBTB42, SETD5, MIR6740, ARSL, CFHR2, B3GNT3, ZNF165, PODXL, ESCO1, SLC27A1,
BACE2, UBD, DCUN1D3, MMGT1, RGL2, PDCD11, MPP1, HOXD3, CCDC6, NUDT14, CYP46A1, PLK3, DAO, MIR4300, TMEM203, USP46, LIPT1, MRPL14, NPM3, IFNE, IDI2, PLA2G2A, RSAD2, RPP14, PSME1,
KRTAP2-3, GNAZ, PRRT3, MAPK8, TNNI1, CHCHD4, MIR548AP, NUP188, CYP27A1, MIF4GD, SLU7, KDM4D, CDH13, MIR548AD, FAH, RGS8, CXCR5, IGFBPL1, PLXND1, ADGRL2, CRNKL1, CLSPN, DCX, SLC35G1, PRPF18,
MIR6819, RPL22, KRTAP9-6, HMHB1, NOAZFP, MIR4640, MIR6866, RPS15, PAGE4, SMG7, MIR3160-1, MIR3714, ARMC12, ZNF585A, DDT, MAPK8IP1, ITGA10, CARD9, NLGN4Y, HAGHL, GLB1L2, MEIS3, HMOX1, KRR1, MRPS9,
CIMIP1, CLCN1, ANKRD34C, MYBPC3, PPEF1, GM2A, SNF8, OGFR, CLEC1B, LINC02843, ABHD15, TXNDC5, CCDC127, OLIG1, RPRM, ABCA13, ATP10D, NR0B2, SMDT1, NOTCH3, RBM7, MIR4794, LIG4, OR4K13, MTA2,
OR1A2, TMEM207, TERF1, CAPN8, YIF1A, NFATC2IP, LILRA5, MIR4636, ZFP69, ATP2B3, TP53TG3B, RHOB, BCAT1, SEPTIN8, CD9, CFAP45, DRD4, ZNF823, FUT2, EXOSC3, SFTA3, VPS37B, MAP4K3, SAA4, GALR1,
FBXO33, GSX1, FAM241A, CAMK1G, ALPP, FGF14, SNORC, AFF4, OR2T6, FAM25C, TRIM56, LIMA1, CLEC6A, SVIP, ZNF133, SLC6A3, ZNF652, PTK6, SLFN13, SPNS3, CETN2, EIF6, MYL3, MIR4725, VN1R5,
EXTL2, SLC6A12, SERHL2, KCNB2, ACER1, GSPT2, CD28, MIR3064, MIR3682, UNC45B, CDCA5, MIR4302, LRRC2, ZC2HC1C, MIR498, FAM209A, FREY1, EPCIP, SRRM1, AQP2, PRB4, LINC02914, C22orf23, OR2C3, CDC42,
RCC1, INHA, MICOS10-NBL1, OR52I2, PLS3, MIR548I4, SIT1, TRHR, FHL5, EEF1A1, ZNF589, DRC12, CFAP119, RALA, RADX, MIR1238, ZNF812P, MIR3689F, HIKESHI, PGM2L1, MIR222, KIFC2, FAM194C, MIR410, MIR4746,
MMUT, TPST2, OR6N1, MKRN1, CSH2, HCCS, ENOSF1, MBOAT2, SLC22A24, PPM1M, HTR4, DERA, ZMYM5, HDGFL3, CEP135, ZDBF2, FRMD6, SATL1, MIR501, ERCC1, WDR82, UNC93A, SPN, HESX1, PMPCB,
100616298, NACAD, PLA2G4B, LRRC37A3, SLC9A1, PAMR1, RSL1D1, RBMS1, PAX4, WBP2, TSPAN9, SQSTM1, THSD7B, BRINP3, HIGD2A, MIR3678, ZC2HC1A, BDH1, GLT6D1, ZNF619, RPL13, TMEM254, FBXL13, FAM133A, NHEJ1,
NETO1, PDCD5, CDS2, MPP2, PHKA2, IFNA14, MTMR12, IARS1, CSNK2A2, NGFR, TMEM265, CDC20B, NTM, MIR933, ATP11C, H1-2, CDHR2, PRKACB, NUP37, KRTAP21-2, PRKG1, LKAAEAR1, ATF7IP, DEXI, TNFAIP3,
OSBPL5, SEMG2, ZNF471, IRAK2, LYSMD1, STK36, VGLL3, BBS2, ITIH4, OR1S2, GDF2, RPA4, CRISP2, AKAP10, DGKD, N4BP2, MSX1, VANGL1, ERCC6L, OR6C1, INTS13, WDR3, MIR422A, HLA-C, OR2AE1,
MIR4684, KCTD1, PMM1, FAM157A, RPRD2, GUK1, FAM218A, KHDRBS1, KEL, WDR70, PLAC9, TPPP2, MIR6748, TMEM161B, KERA, GPI, TOMM20L, TMEM214, DOCK8-AS1, ZNF644, IL6ST, PCNX3, INS, ZNF169, HTR3B,
UBR4, YIPF5, MIR1283-1, PSG5, LY6G6D, DAAM1, LYPLA1, BPI, FCHSD2, HEATR4, MIR3689D1, PCNX1, MIR1184-3, ACAP3, KLHL28, OR2T35, MARCHF10, SDR9C7, CCDC63, MCCC1, SPINK7, ZNF154, MIR6824, MIR4685, KLHDC4,
GGTLC1, OLFML1, SLC7A7, RPL4, SBNO2, ARPC1B, MAP9, KAT2A, SPX, CACTIN, FURIN, SLC16A7, PARVA, PPP1R7, KRTDAP, MIR551A, EFHB, NEDD9, TRIP6, INVS, GNG4, MTRR, GLS2, TYW1, TRIM25,
SLC25A36, MIR637, DMTN, WIPF3, MIR3180-2, MIR7158, CT47B1, IPO9, CAMSAP3, MIR7110, TMEM69, FAM114A2, PHC1, USP8, UBA7, BARHL1, PTCD3, RUVBL2, GABARAPL2, CORO1C, SOCS3, LGALS13, SP8, LGR5, SHROOM4,
YDJC, HYLS1, XKR3, PYY, SND1, GPRC5C, ALDH3B2, TCF4, OR1L6, GK5, TMEM161A, LDHA, RB1CC1, KRTAP5-8, RPL30, VAPB, KCNT1, SH3GL3, CHMP1B, ELP4, TMEM89, RAET1L, PHGR1, MIR4783, MYH8,
RAVER2, QTRT1, AIRE, SLC16A6, SMARCAD1, ARMCX1, MIR4732, SETDB1, MIR628, C1orf216, ATP13A2, SULF1, MIR3666, CCNG2, CD1E, FRAS1, MIR6845, SCGB2A2, YIF1B, RNF38, TRMT13, DMRTC1B, MIR18A, XRN2, MIR106B,
ADAP1, MPO, TXNDC8, FPR3, SULT4A1, TMEM167A, TMEM231, TTN, TSPAN1, PLD6, DACT2, BCAS3, SUCLG1, ZNF439, LCE3B, S100A13, MPND, RTN4IP1, GALNT1, GBP6, MIR373, TNN, MIR1249, METTL17, GMFG,
MIR2467, ELSPBP1, WFDC3, GSTM5, ZZZ3, SFXN3, CHSY3, MIR568, TM6SF2, EXOSC8, COMT, LRRN4CL, MIS12, CYP2F1, MMP10, PTPRH, FHL3, DGAT1, PPP4R4, PTOV1, CHAMP1, EXOC4, MIR4475, CPNE4, AQP6,
SGCD, PCP2, TBC1D20, TTC21A, SUCLG2, IFNL2, MIR6818, PSMA1, C11orf48, MIR6082, ANKRD39, ZNF189, BAG4, NME1, TTC13, DUOX1, CORT, KIAA1191, DEFB123, DDX55, ZNF705A, NT5C3A, EFNA1, TRPM8, GADD45B,
GPR137, ANKRD30A, MIR4447, S100A3, MAP3K7CL, SMIM11, MIR4759, UGDH, H3C10, HES4, TARM1, ASPDH, PSMB9, GABRA2, CHST7, SLITRK2, SLA, OLFM4, HFE, C12orf71, ARHGAP17, MIR6743, COPS7B, CTRB2, SYNGR3,
ATG10, RNF26, MIR3168, GDAP1, NTN4, NODAL, EMP3, LNPK, EXD2, CNGB1, PNPLA4, TP53INP1, TMEM181, TCP11, MMP28, MKNK1, MID2, DNAAF5, TAS2R39, CCIN, OLIG3, MIR4771-2, NPIPB3, OR2AT4, SIPA1L3,
EIF2AK1, CD8A, CIB3, MIR2861, FAM153A, RPS6KL1, ZFP1, NDUFC2, PSKH1, CDIPT, NKD1, ADRB3, DNAJC2, DIAPH2, RNF216, ATR, ZNRF4, TPP2, UNC13C, MIR922, PLXNA4, USP50, NARS1, KCNA5, MCTP2,
OXGR1, ADO, MYCL, SPMIP2, MYL6, SOWAHC, RAB36, MIR548AC, NANOS3, PDZD11, TFF3, OR4N4, CYP3A5, REEP6, CHIT1, PSMB7, ZSCAN32, PPP1R12A, MIR4289, RBM12B, ILRUN, HECW2, LEAP2, GAB1, TMEM25,
CATSPERD, TMUB1, CSN3, MIR500A, TBCD, MIR4531, KRTAP6-2, MIR181B1, C5AR2, PHAF1, SARDH, PWWP2A, SCN3A, OPA1, KDELR2, ZNF569, ARHGAP29, TCN1, TFRC, PLEKHO1, PCDHA6, MILR1, PGS1, MIR148B, OR13C9,
POLD3, ATP5MC2, ZMYM3, ERVMER34-1, LENG1, OR5B3, GPR75, RHOXF1, NCF1, BICD1, TLCD2, PLIN3, BPIFA1, ZNF646, MED7, CCDC126, PFDN1, MIR137, CASP14, ZFAND2B, MIR3180-1, NIBAN1, NEK10, OR10H5, NEFL,
ATP8A2, GHRHR, SLC6A4, SPATA16, SLA2, GABPA, ARFIP2, MIR5704, MIR4463, CIMIP4, RIMOC1, APRT, MIR4535, FARSA, IER5, CD27, DKK4, MIR7847, OR14I1, CDC23, MIR602, CTRB1, MIR4717, DMXL2, STXBP2,
MIR654, ZSWIM3, ATXN2L, PDZRN3, ZNF395, CD3E, ZNF784, PHF13, KCNMB2, TFG, MIR212, PRXL2B, NKAPL, ZBTB17, PDE10A, TSPAN5, FLT1, OR5M11, KPNA6, AGK, CABP4, SLIRP-OT1, SERPINC1, FLII, PNLIP,
LIN52, MIR544A, SIGLEC6, BTBD17, CFAP210, PTPRS, SF3B4, SEPTIN12, GORAB, RPL39, MX1, GUCA1B, CIART, MIR2355, CARD16, HNRNPF, PCDH12, BMP8B, FAM240A, SFTPA2, TRIM74, AKNA, SLC25A42, PDLIM1, SLC25A27,
TPRG1L, ADGRG4, MIR4420, CDK18, EFCC1, SLC35E2A, SUPT16H, TIPRL, HERC5, ZFAT, CNTF, NAA20, MIR660, DAZL, ARMC6, OXCT2, MIR513B, MARK3, PSMD4, OR2AK2, F2RL1, MIR4698, RNF113A, MLKL, ANXA1,
MIR4450, USP40, ABCB4, FOXR1, MIR567, TNFSF11, DRC3, ANGPT2, CYP4A22, DNMT1, CNTN6, BMP10, TRIM13, NAA40, HNRNPH1, CHRFAM7A, SYNJ2BP, RNPS1, CLDND1, LTAP1, FGF19, 102465753, BPHL, FGF21, PSMC3,
MIR522, MROH8, CDIN1, INCA1, MYL10, NADK2, BIN1, CCKAR, MIR6809, MIR3922, MORF4L1, MIR550A1, GLRA4, GRP, PRPH2, UXS1, MUC16, BHMT2, HTR3E, URGCP, FKBP14, RPGRIP1L, HIRA, PTTG1, RAB37,
TIMM10B, OMD, PLP1, MIR5188, SLC45A2, SNX17, MIR5191, TPSAB1, RCBTB1, KCND3, VAV2, GUCY2F, S100Z, ROPN1L, SAR1B, DHX8, MBD4, ZKSCAN3, NDUFS2, MPHOSPH10, PRRT1, HLCS, UAP1, QPRT, DPH7,
SERINC4, ADRA2B, UQCRQ, TMEM17, TGIF1, HAUS3, CPN2, MIR6852, AGBL2, PPP1R15A, SASH1, TBP, ZNF398, MIR519A2, TTC7A, DUSP29, EMC3, MIR6718, MIR382, PYDC1, ANKRD22, SBK3, LMBR1L, CTDSPL, MIR1262,
MIR515-1, BAGE, ARHGEF19, COMMD7, EIF5AL1, ACBD3, MOXD1, NTF4, TMEM182, MIR4694, FUBP3, MICB, MRPS18A, ZMAT5, FSAF1, BAIAP3, MRPS12, CC2D2B, MIR548O2, SPATA7, NOC3L, SBDS, SIX3, MIR3692, FAM131C,
POLK, ZIC2, TNFAIP6, KIAA1328, DPY30, MLPH, ARMC2, MBTPS2, IMMP1L, SYS1, RAB32, PSMC1, NCR3, FGR, MIR4496, OR6B1, IGLL5, ZDHHC14, MACO1, RAI1, GCOM1, OR4D2, C1orf210, SEMA3E, NAT8,
MS4A5, GPR139, PRAMEF13, TSGA10IP, DNM1, EIF2B1, DUSP11, CDAN1, VPS35, CFAP44, CRAT, CPNE1, SMCO2, PANX1, ACAD9, TIMM10, EEF1AKMT3, AMTN, GALP, SLC39A5, MFF, MIR6861, CCDC148, DUSP18, XKR8,
ELOVL1, MIR4321, PWWP3A, ECPAS, SLC26A1, MT1M, AKAP7, MIR3938, ZNF778, KLC3, SCARA5, PEX11A, BBC3, NADSYN1, DOK6, DPEP2, CCDC32, FHOD1, GMDS, SPTBN2, MTERF1, ZNF430, MTCP1, IER3IP1, NABP1,
LMAN1L, RALGDS, KRTAP10-9, ANXA10, GALNT14, SOCS6, HDAC11, USP45, NOS1, OR5D16, THRAP3, G6PC2, ORM1, OSGEPL1, MIR19B1, C12orf43, SHISAL2B, KPNA4, RPS27, PDE5A, MIR4436B1, GPR152, IBA57, IGSF11, IL36G,
PIP4K2A, LMO3, MIR487B, SPMAP1, NUP35, NKX2-4, CENPI, PPP2R2B, NBPF4, TMEM230, XRRA1, SLCO2B1, THUMPD3, C4orf36, LATS1, ERCC3, PHACTR2, FAM193B, IRF4, TSPAN14, PROCR, MIR548AY, U2SURP, RYR3, MIR4325,
PKN3, KLHL4, SUFU, PLK5, UBAP2L, LRRC17, SYF2, AFTPH, ZNF320, MIR519D, BIRC3, WDR86, YLPM1, TRPV3, MIR320D1, LIM2, TMEM204, PRMT9, SLC13A3, CD38, PGD, PCDHA5, MIR19B2, ZNF766, INSYN2B,
PTCH2, MIR7152, MIR151B, GDNF, MIR7113, AGBL3, MAB21L1, PSMB5, STIM2, ALX3, MIR4751, OR14J1, ARHGAP39, SMCO3, TERF2IP, SPTSSA, TFAP2B, APBB3, MIR4776-1, OR2Z1, TPP1, TAS2R8, COX18, FGF8, NKD2,
TOX4, PITPNM1, MIR5703, NFKBIL1, TAS2R14, DPM3, CLRN3, GAS2, CPNE3, SYCE2, TSPAN13, PRSS12, UBQLN1, RRAGC, AFG1L, TF, TRAPPC6A, FAM217A, TXNDC17, ZNF561, OCSTAMP, RGL4, MIR548I2, WWC1, TMT1A,
KRTAP9-7, S100A14, H2AC14, OR2V1, EVPLL, TM4SF18, KRT79, OR2J2, MIR3978, DLEC1, GIGYF2, EPDR1, MIR708, MIR492, GRB10, OR9Q1, NARF, ACVR1, CDCP1, BICDL1, OR5C1, CD79A, TOGARAM2, UTP18, GAB4,
PTGER2, C1orf105, ZNF506, KIF5C, BTG3, SLC22A13, TELO2, PPP6R1, ECT2L, LRRTM1, HUNK, TOMM40L, NUDT8, FZD7, BCLAF3, ACBD5, C3orf70, SLC60A2, CSHL1, PPAN, OR5D14, SLC25A1, SLITRK3, ETFBKMT, F12,
SATB1, GPAM, RNLS, KCNK7, BAIAP2L1, DOK1, APBB1IP, MIR380, STARD5, OR10V1, DEGS2, WNT3A, RD3L, PNPLA6, AGTR1, TENT4B, MIR548H5, KLRC4, MRPS16, FLG, FMNL2, H2BC8, TBK1, OR2M5, MBD3L2,
NDST1, PECR, BRINP2, AOAH, MIR4481, STX19, SLC16A1, TMED3, OLAH, ARSJ, WDR31, CTSW, SNX29, SLC26A9, SUPV3L1, SIX4, KLK5, GLOD4, VCL, MYCT1, CAAP1, KRT82, GALNS, NID1, BLOC1S1,
CLEC12A, ALAS1, MZT1, WDR17, PPP4R3B, SANBR, ZNF688, MIR298, RNASE9, LGR6, WDFY1, ARMC8, P2RY8_X, MIR548AN, ENGASE, ENSA, NOP56, ZNFX1, KCNMB4, OR11H1, IGF2BP3, GINM1, METTL27, EPG5, PANK1,
STRC, TRAT1, KNTC1, TLE2, HTR1A, MIR4290, MIR150, NEU4, DOCK7, GABRG1, MIR770, CORO1A, TRIM38, PAF1, MIR4773-1, UQCC3, SLAMF7, DDB2, CPB1, LIMD1, HS6ST1, RSPO4, CAMKV, GFRAL, DIPK1B,
COMP, MIR4780, MIR323B, MIR6501, HOXA3, B3GNT7, NT5E, ANGPTL3, CLK3, TIMM17A, SLC33A1, CCNYL1, MIR133B, MIR611, SP4, TRIM29, MIR4803, CLBA1, ELMOD3, RPL26, MTAP, COLEC11, MIR4650-1, MIR24-1, NINJ1,
FOSL1, NBPF3, DNAH2, CCL14, TOX3, RNF149, VPS37A, ZBED8L, SUPT6H, MIRLET7A2, CDH8, ELF1, WNT10B, MIR377, UPP1, TBX15, OR4K14, TMEM108, ZNF432, MLXIPL, CUL2, PIN4, KIR3DL1, RFLNA, PDS5B,
RBIS, RBM3, DHRS12, SHE, HSD17B8, MIR218-2, PLAC8L1, ZNF135, SHLD2, GAGE2A, IGSF8, H3C12, LIPM, SPINT1, PCDHB2, KRTAP10-3, NPTXR, PISD, METTL18, TSPAN3, SLK, MIR6732, PPP1R1A, SLBP, MIR4727,
TKFC, ANTXR1, MIR4784, SUMO2, LRRC10B, SPATA31A1, PNMA3, KIAA0232, MIR5680, NDUFA11, PCDHB5, GPR142, ACYP1, EXOC6B, USP36, NUFIP2, TATDN1, MIR581, MIR1307, ZNF665, CRACD, RBFOX2, MIR4278, HAP1, DCAF11,
NUDT13, ITPRID1, MIR8068, STPG2, LRRN1, P2RX7, PCSK9, USF2, ADAMTS18, GCN1, APH1A, MSR1, PKP2, HSP90AA1, AIMP1, TRPC3, DIRAS2, PPARA, ADCK5, SLC35E3, FARP1, NUDCD3, BCAS1, SIRT2, TFB2M,
CEBPE, PRAMEF8, C19orf67, IGLL1, NEK5, RPTOR, SPRN, ACTR1B, TMEM252, GOLGA6B, CX3CR1, LCORL, MIR328, JUP, PDE4D, CDK17, GLI1, A4GNT, MKKS, NTSR1, TNF, MGAT2, DCAF10, JOSD1, TECPR2,
UBE3C, GALNT11, ESRP2, CNNM4, AIP, POMC, PLA2G4E, SLC35C1, SMARCE1, ZNF705D, IFI27L2, LAPTM4A, TUT7, MIR4301, RHOC, SCN5A, NDUFAF7, DUSP14, SIAH3, TBC1D8B, FBXO25, GSTA3, NLRP13, COL13A1, PRPS1,
PPP1R3E, FMNL1, MBP, A1BG, PNMT, ZNF32, FTSJ1, PAK1IP1, CD19, KIF17, RPIA, CELSR2, RIMBP3, ZNF396, POF1B, MIR4763, GPR25, CDC37L1, NXT1, TBATA, MIR1269B, OR12D2, LEKR1, SCNN1A, CHRDL2,
MIR655, MIR4264, PHF24, TDRD9, PRAMEF20, MIR6777, SNRPF, SELENOM, SLAMF9, ALOX15, KRTAP8-1, IL16, EDAR, SGCZ, RLN1, SLC25A10, EFCAB5, ENO4, CTSC, SMTNL2, APOBR, LBP, MOS, ALPI, TNXB,
CD86, RHOD, KRT28, SEL1L3, RAC1, SLC37A4, ZXDC, PSG8, NMBR, GAS2L2, MRPS30, BCL7B, KLHL41, ADGRV1, CCL20, POC1B, SEC23IP, ELFN2, TRIB1, APOF, MTMR4, SYNJ2, GSTM2, FANCI, ALKBH4,
ARIH1, CCDC15, MIR4716, CABP1, FAM86C1P, GPS2, KLHL17, HEXA, OR5B12, CACNA1D, SMOX, LITAF, CPNE2, CHRNB2, SYNE4, SULF2, NAP1L5, CTH, OPN4, ECT2, ELOVL6, TRAPPC2, MOSMO, SSTR1, SPRYD7,
SOCS4, MNMIP1, MIR1291, TNFRSF10B, ARMH3, MIR548T, PPM1E, MIRLET7E, KRT72, TES, UCHL5, TACR2, RTTN, IREB2, NPHS2, MCAM, SUSD5, LYRM7, SEPTIN7, DYRK4, BEX3, CSF2, RPL9, SEC14L4, CDKN1C,
AKAP9, GTSF1L, MIR5589, NEXN, ATP5MF, GSG1, SKIDA1, MIR6070, PPP1R26, FAM156B, ANKRD11, PRKAR1A, C11orf40, RPL37, SMIM21, WEE1, CCDC93, KRT83, KLF11, RNF145, LAGE3, ZNF816, CHRNA1, IPMK, FAM20B,
WDR93, SHISA7, SAPCD2, OR5M10, PSMC4, KBTBD8, LRRC40, MKRN3, SMUG1, TCHP, POMZP3, YY1AP1, CEACAM6, MIR4293, MIR1270, SIRAL2, SST, MIR185, IWS1, PNPO, C11orf42, MED24, SYCE1L, FAM86B1, COA5,
PXN, ZNF324, IPO8, LTO1, TNRC6B, TBXT, TRH, PCMT1, GPATCH4, MIR449A, LZTS2, RGS16, CMPK1, PDCD7, PTGDS, SSU72, MIR6797, SMAD9, MID1IP1, ADH1A, CCDC120, ASCL3, VSTM1, CCDC25, ZNF223,
MIR6891, WDR88, EVL, MIR506, APOE, MAP2K1, PRSS2, PHYHIPL, RTP5, SLC39A4, MIR620, PKIB, ZNF586, SLC22A5, MIR6850, ISM1, FFAR2, TRAF5, PVRIG, SMAP2, PGLYRP3, LHPP, TMEM150B, ACSL5, OTOP1,
MECP2, TEKT5, ECSCR, KCNK17, KDM5B, MIR4320, MYH11, RCBTB2, SPIDR, C22orf31, LRBA, GALNT13-AS1, FSHR, PDCD6IP, C18orf32, FZD3, ASPG, FLAD1, RBPJ, ANKRD18B, AKAIN1, OTOA, CSK, SUGP1, SMIM1,
SPATA33, FTSJ3, KCNB1, MIR652, UBTF, EPB41, IKZF2, LYSMD3, CYP2A6, PSMB6, LRRN4, CLOCK, NR5A1, OR9G1, MAGI3, AARS1, SULT1A2, CCN5, RHD, LY6D, MTO1, ACSL4, GTF2H5, LILRB5, S100A9,
NDUFV1, SETDB2, UTS2R, MIR28, P4HA2, CFAP95, OPTN, MIR2277, TOR1AIP2, NCAPH, NAV3, SPEG, ALOX15B, SFTPC, TNS2, ANKEF1, SLAIN2, SCYL3, SPATA8, TRAF4, RNF11, PCOLCE2, IFT70A, TTK, STMP1,
SYN2, CCL22, PDLIM3, H2AC13, EDIL3, OTOL1, ZNF682, AMIGO1, GPC1, RSPH4A, ADAM19, UFC1, DCTN4, CDS1, MIR1224, MIR4764, GALNT2, MIR197, OST4, PIK3R3, TMC8, NSL1, NECTIN2, NYX, MT1G,
LRRC42, TCF23, MIR505, ZNF234, CCDC172, UNC50, IGFL1, DAB2IP, CCNF, GPAA1, KLHL25, MIR5583-1, AK5, S100B, WDR25, CFAP70, CLEC16A, R3HCC1, UCN3, ADAMTS5, MIR5685, PMEPA1, GSTA5, GPN3, MIR6843,
C1orf35, PRSS46P, ACTL9, SNX14, CRK, TBX21, MIR4509-2, VMO1, LCN15, UMOD, KMT5A, IFI35, SLC39A13, SNAP23, METTL24, ADAM7, PAIP1, PRSS38, CFAP77, ACAT1, FBXO39, MIR4315-1, ABCA6, WDR53, CPNE9,
CTTN, DONSON, WASF3, C9orf50, TERT, SH3PXD2A, CENPBD1P, MIR3151, CNDP2, SMAD6, SFTPA1, CLEC3A, NBPF9, MIR548V, RUNX3, ZNF23, GLRA2, GPR119, ERCC5, RAB6A, MTRNR2L1, CFAP410, SLC27A6, ZDHHC20, ZNF610,
MSANTD4, LRFN1, ECM1, NUAK1, TRNP1, H2AC7, PHACTR1, GALNT12, LRRC8C, ZNF207, TMEM269, MIRLET7I, AZIN2, KPNA1, YJU2, MIR4652, EBLN1, RAD54B, MTARC2, GPNMB, USP3, CYB5R3, PDE6B, CHGB, SPMIP8,
LRATD2, MIR4504, LYZL6, ALLC, MIR4297, HAND2, KLRF2, PAQR4, ALB, RBMY1A1, IMPA1, LHFPL7, CCS, MIR378J, KPRP, FSD1L, CCDC61, MTPAP, GPR153, GJA3, CYSRT1, BDNF, PAK6, ROR2, DEFB106A,
RPAIN, ZNF596, RAMAC, MAP6D1, LBX1, SLC45A3, CUL7, MRPL27, MIR7159, E2F3, MMADHC, SHOC1, ANKDD1A, ARRDC1-AS1, ROPN1B, ZFHX4, TMEM167B, LCLAT1, YTHDC2, SLC35E4, NRIP1, TNNC2, SETX, SERP2, AMZ1,
MTMR7, TYW2, SETD1B, ZNF532, MRGPRF, OR8U8, SPMIP10, MIR223, GPLD1, MCU, SNAPC1, AKAP13, ABCC12, HTR5A, CRTC2, COG4, NAGA, SPTA1, MIR188, KAT8, PLSCR2, HMGB1, LRRC14, MIR3159, NAA16,
HSD17B14, TRIB3, DMPK, SORT1, AANAT, ENKD1, ZNF28, SPTAN1, ESCO2, HYAL1, MYOT, NEIL3, TNFAIP2, MIR181A2, EEF1AKMT1, PREX2, CCDC140, COL23A1, MIR574, C10orf120, FGFR1, PCGF3, HLA-DRB1, CD22, SSX2B,
ADIRF, HOXD10, SLC71A1, HTRA4, TUBGCP6, GJB2, SPAG7, NTN1, ZNF638, SLPI, SHARPIN, PROK2, ZSCAN20, SCAMP3, NAF1, FBP1, BCAR3, RGS13, H2AC18, KIR2DL4, CFAP99, ZNF692, ABI2, SERF1A, GPR179,
SLC1A1, ATP6V1C2, ZNF716, LHX4, CALB2, ABHD16A, INTS3, RAPSN, HMX3, BTC, PLEKHA3, EVPL, CFAP73, DDX3Y, SON, ARHGAP23, MYO1F, ZNF57, LMX1A, BTBD3, COL6A5, MYCN, STX3, MIR4527, CD320,
MPG, NOL8, FDX1, PCOTH, ZFYVE9, EPHA7, CAPRIN1, EFNA5, STEEP1, KTN1, ZDHHC18, APLN, MIR4536-1, PPP1R18, COL9A2, MTG1, MIR3065, ACBD4, THOC6, ABITRAM, ZNF296, BTN3A3, C12orf57, FNIP1, PRH1,
ATP6V1E2, BORCS5, HBG2, NPBWR2, EIF3C, SLC30A8, SHISA3, ESRP1, MIR5571, SP7, MIR548P, IGFALS, GNA11, ADAM22, RNF213, ZNF774, MIR6794, UPP2, MIR1231, C1orf87, NONO, DEAF1, MIR1225, ARHGAP11B, SPACA4,
CLDN9, ADAM30, METTL13, POLR1D, LANCL1, UBE2QL1, DDX54, SCN4A, YTHDF1, UBQLN2, OTUB1, DEPDC5, XKR7, AHSP, CATSPERH, HEYL, MAS1, EPS8L2, COL4A5, CCR2, LCE3E, WIPF2, CNKSR1, TEX29, TCTN1,
NANP, SH3BP5, CATSPERB, GPR32, CPA1, ZNF777, MIR7150, THAP6, ZNF674, CASS4, PHETA1, CLDN1, VPREB1, RNF207, TRANK1, EXD3, COQ4, KCNK5, PSEN2, SPATA31E1, LRRIQ1, TINF2, MIB1, KRTAP22-2, BIN3,
CFAP161, NUP133, TK2, XPO4, DAP3, PRELID1, CACNG1, MIR548AZ, TTC32, POLD4, MIR6793, TMEM91, SSX2, SDCBP, GLYAT, ICAM3, FCER2, MEAK7, SKAP1, SLC29A4, TMEM266, LANCL3, F11, VAMP5, UTF1,
MGAT5B, ARPC4, C11orf86, RPL14, ZNF593, DMBT1, EIF4G3, GFM2, MIR4682, KALRN, DACT1, FOXS1, CKAP2L, APOC2, LRRK1, MIR106A, SELENBP1, PMVK, PHC2, ATP2C1, PPP4R3A, TMEM44, ATP6AP1, POC1A, SKA3,
SNRPA1, MIR194-2, ABCD2, VRK3, KIAA1549L, RNF39, ZNF22-AS1, PRDM1, HYKK, RPS25, COX8A, COL6A3, BCL2L13, MIR325, TAFA2, RUMY4, ZBTB4, MIR4448, DNPEP, GOLGA6A, OR5M9, ABCA5, MIR6083, RAB11FIP2, FBXO43,
MIR518E, RLIM, LDB2, TCEAL8, GPATCH1, MIR644A, CLCN2, KANSL2, TEAD2, NAALADL1, DPP4, RSPH10B2, MYO15A, MIR4472-1, NMNAT1, KBTBD6, TUBA3E, CPEB3, MIR526A1, PPP1R14D, COL11A2, AKR1B10, OR51B2, STX11, FN3KRP,
TSPAN19, MIR1181, SMYD4, MYL5, MIR3194, SRPX2, MIR6862-1, RCCD1, MED19, ATP5MC3, LIN9, ST13, GIMD1, ANAPC16, AQP1, DMWD, NPSR1, MFAP1, ANKRD45, RNF24, ESYT2, SFRP2, ATP6V0A4, ENPEP, SPTB,
DAGLB, CACNG2, PTGER1, RNF25, SPIN4, HECTD3, CNTLN, MIR5692B, DNASE2, MIR6868, LRIG3, FBXW4, CCNE2, FAM234B, GALNT6, MIR1295A, LRRC1, hsa-mir-3673, LDHAL6B, PTPRD, JARID2, HPCAL1, CEP295, UTS2, NOP9,
ZFP37, MIR181A1, MIR920, CACFD1, MED6, LGI3, JCAD, PDGFRL, NEMF, ZNF696, XAB2, TEX56P, CEACAM8, GPHB5, MIR3137, SETD4, KLF12, ARPIN, CTAGE6, ZNF573, RTN4, MIR2110, PHOX2A, IFI27, EPHX2,
TMPRSS12, ALDH3A1, MIR6728, SAXO2, PUS7, PAWR, RPF1, CHADL, MIR4754, TOPAZ1, ANAPC4, SH3TC2, HDC, FARS2, MIER1, ARHGEF28, LUZP2, SAMTOR, VSIG10L, CRISPLD1, ZBTB43, SCRIB, TUFT1, FCGR1A, RFPL3,
RUBCN, CGN, THBS2, CD163, RGPD3, RAB5A, PCDHA9, REP15, PIGC, CCDC3, ZMYM6, CYP7A1, TRAF6, OR2F1, MIR7162, SAXO6, RCOR2, SNRNP200, OR51A2, DCAF13, EPS15L1, ZWINT, SVIL, SUPT7L, FSBP,
RAP2B, TFDP1, POM121, CRTC1, LRMDA, DMRTC2, CD209, QTMAN, UQCRB, BRIP1, FTHL17, SZT2, RCC1L, TTC21B, FAM107A, PROP1, PUSL1, ZP4, BAK1, NWD1, MINPP1, HTN3, HSPA9, FEZ2, GPR34,
TMPRSS11B, ABHD17A, TSPAN12, SPRR4, CHID1, KCNA10, POU3F1, FASTKD1, EFNB1, TMED10, SMIM10, TBC1D2B, LTC4S, LPCAT3, ABCA1, DDX53, SIN3A, COBLL1, TMEM221, SLC17A9, NOL6, MOCS3, ARHGEF4, WDR49, OAZ1,
GC, FBXO30, DYNC1I1, MIR4468, FBXO41, ADH1B, CD93, SENP3, DNM1L, CRABP1, GP6, EXOC3-AS1, NMB, LDAH, MUTYH, NOTCH4, DPT, MIR513C, CDIP1, SLC39A7, LINC03124, IFIT5, GLYATL1, CISD1, MMP9,
PLPPR2, LMO1, UBAC1, CLEC5A, GNPDA2, KCTD21, ADGRB1, TRAM1, TYW1B, DGCR2, KCNJ4, BTBD10, SPIB, PDC, TTLL11, GJA5, NKIRAS1, PRDM13, FBXO9, DRD3, MIR6892, PRSS58, SLC4A1, ID3, SH2D1B,
COQ10B, MIR3619, PDLIM5, LRWD1, DROSHA, H2AC12, CRTAP, CLTB, MAN1B1, TCF7L1, CTRC, RRN3, CALHM6, PRMT3, LAMP2, MIR5047, COX6A2, MIER2, DCBLD2, MOAP1, BMP7, SLC13A4, BCO2, MEFV, EPPIN,
SOWAHD, RBP4, PSD3, FAM110B, PRKAG1, ZNF839, SHCBP1L, MIR4707, UIMC1, CALCRL, TRAF3IP3, MIR4686, VCX2, GTPBP8, GET4, IL7, UGT2B15, TSSK2, PLXNB1, PASK, TMED6, DDRGK1, DESI1, PRR5, DMD,
SYPL2, LMLN, KLHL7, TSKS, KIF7, ARG1, SLC41A3, LTA, PAPOLA, THADA, IFT22, TCEANC, RHBDD2, RAB33B, INF2, F2RL3, MIR4421, MS4A1, NUDT6, TLR2, NACA2, TAS2R46, ADAMTS13, MIR4445, OR52B2,
KLHL8, NOP14, ATP1A4, CEP85L, PIWIL4, IL1RAPL1, TMTC1, ACSBG1, ZNF510, MIR596, TRPS1, RGPD2, CMPK2, GABBR1, RPP38, MIR1275, CCDC43, SPCS3, MYO1C, STK31, IRAK1, ZNF582, C4A, ALDH9A1, DEFB131B,
BTBD18, CLRN1, PELI2, DEFA5, LSM10, OBP2A, ZNF883, MIR3944, BSDC1, PTGIR, SPRYD3, MAGEC2, VARS1, RETN, SLC35D2, CLGN, MIR138-1, SLC39A9, GAB2, MIR4795, BALR6, GRM5, THAP10, CDCA7L, MIR605,
POLM, RPA1, PPM1D, PGM1, OXLD1, PARD6G, MIR3657, RASA4, MIR4431, BRD2, CCL27, LOXL3, MIR518B, AP2A1, NCKAP5, PSMG3, SCGB1A1, DPYSL3, CHCHD7, GNAT1, ZNF121, MIR7977, IL36RN, GATA1, GPR108,
NAA30, ZNF283, MAN2A1, FAM221A, KLC2, CDCA4, GPD1L, OR52E8, SRSF8, MIR6780B, KCTD7, PLXNA3, MIR548Q, P2RX1, CYP2C19, CIPC, ZCCHC18, RIMS2, FABP4, COPB2, GP9, ADIG, MAP2K5, MTCL1, NRDE2,
MIR4731, APC2, ANKRD52, RPS23, OR4K2, KATNBL1, CEP55, DEPDC7, MIR375, MIR1301, SPAG6, PEX1, TMEM51, CILP2, ZHX3, LCN10, MIR7844, PCDHGB1, PSME4, MIR3671, CDK6, MTSS1, TESPA1, PJA2, PDE2A,
PCTP, SETD2, MLLT10, MDM4, RBP5, CYFIP2, SPINK4, MRPS33, KRT78, AKR1D1, RBL1, TGFB1I1, CLCN7, PPP2R5D, PPP1R1B, MOSPD2, TMEM198, FAM81A, WIF1, CYRIB, MMP23B, FOXG1, MIR4638, RAD51C, TMEM120A,
MIR6877, MTTP, ZDHHC19, BIRC7, AP1S1, SKIC8, PCDH9, VDAC2, CCNT2, ARID4A, VCX, NECAP1, GNPNAT1, MIR301A, C3orf80, LACC1, ZPLD1, GJD4, POMK, BET1, BMP15, TVP23A, OXSR1, CSNK2A3, MIGA1,
CXXC1, DNAJC5G, BLNK, PCDHGC5, EAPP, GBP7, CHD1L, TCOF1, DTNA, MIR562, PTPN7, ORAI1, SNAP29, CNST, ZBTB32, TRAPPC13, RRM2, TRPC1, PAPOLG, MRPL1, NOMO1, GNG2, DHFR2, NELFE, ROBO3,
RSPH1, MIR3187, MIR516A1, PFDN4, H2AC16, HTR1E, EBP, EIF5B, NHSL1, LRFN3, MIR6749, C9orf153, CCR7, AKAP14, EN2, PCDHGB2, ZBTB48, NMD3, ANAPC13, ZNF18, OR13A1, ZNF710, L3HYPDH, NPFFR1, PSMB3,
SPMIP1, ASB6, KRT5, SIX6, IQGAP2, ANO4, FRMD8, CACNA1E, MARVELD3, WDTC1, SLC9D1, BRF2, SLC36A4, MIR3690, FHOD3, SNRNP27, IZUMO1, TAB1, C1orf53, MIR6130, MSRB1, CRYM, CSTA, SGK1, TMEM47,
CENPE, VIPR2, MIR3611, ABHD12B, ZFYVE26, NDUFAF4, EIF3B, SYTL5, MIR3925, KIAA2013, GRTP1, PGPEP1L, TMX4, DCHS2, SAP30, GUSB, ANGPTL1, GARS1, FBXO34, ARSF, IFT38, KCNG4, SPG11, OSBPL11, OR5H6,
HERC6, MZT2A, INO80E, GEMIN5, MIR4750, LRRC20, CCND3, RPL29, VEGFC, ITGB1, GET3, ZFC3H1, KCNJ10, CCDC12, METTL26, NR1I2, TFE3, BRAT1, C9orf43, SCTR, BGLAP, TTLL1, SERTAD2, DLX5, RNF208
